Gene list: CPC001 HA1E 6H-er 27319 maleate-10.0
Species: Homo sapiens
Database: Enrichr library LINCS L1000 Chem Pert
Set type: genes differentially expressed after treatment with a drug or compound
Resource: https://clue.io/

Up-regulated or higher (140):
- ABCE1 (ATP binding cassette subfamily E member 1)
- ABHD2 (abhydrolase domain containing 2, acylglycerol lipase)
- ACAA2 (acetyl-CoA acyltransferase 2)
- ADAM17 (ADAM metallopeptidase domain 17)
- ADCK2 (aarF domain containing kinase 2)
- ADCY1 (adenylate cyclase 1)
- ADCY9 (adenylate cyclase 9)
- ADRA1A (adrenoceptor alpha 1A)
- AGER (advanced glycosylation end-product specific receptor)
- AGRN (agrin)
- AHCYL2 (adenosylhomocysteinase like 2)
- AK2 (adenylate kinase 2)
- ALDH1A3 (aldehyde dehydrogenase 1 family member A3)
- ALDOA (aldolase, fructose-bisphosphate A)
- ALOX5AP (arachidonate 5-lipoxygenase activating protein)
- AP1S1 (adaptor related protein complex 1 subunit sigma 1)
- APOA1 (apolipoprotein A1)
- APOBEC3A (apolipoprotein B mRNA editing enzyme catalytic subunit 3A)
- APOBEC3B (apolipoprotein B mRNA editing enzyme catalytic subunit 3B)
- APOE (apolipoprotein E)
- ARHGEF6 (Rac/Cdc42 guanine nucleotide exchange factor 6)
- ASRGL1 (asparaginase and isoaspartyl peptidase 1)
- ATP5PO (ATP synthase peripheral stalk subunit OSCP)
- ATP6V0A1 (ATPase H+ transporting V0 subunit a1)
- ATP8B2 (ATPase phospholipid transporting 8B2)
- AURKA (aurora kinase A)
- BCKDHB (branched chain keto acid dehydrogenase E1 subunit beta)
- C6orf120 (chromosome 6 open reading frame 120)
- CASP1 (caspase 1)
- CAST (calpastatin)
- CBLL1 (Cbl proto-oncogene like 1)
- CCL17 (C-C motif chemokine ligand 17)
- CDK10 (cyclin dependent kinase 10)
- CDKL3 (cyclin dependent kinase like 3)
- CIB2 (calcium and integrin binding family member 2)
- CLEC1B (C-type lectin domain family 1 member B)
- COLGALT2 (collagen beta(1-O)galactosyltransferase 2)
- COPZ1 (coat protein complex I subunit zeta 1)
- CTRB2 (chymotrypsinogen B2)
- CYP1A2 (cytochrome P450 family 1 subfamily A member 2)
- CYP2E1 (cytochrome P450 family 2 subfamily E member 1)
- DCAF11 (DDB1 and CUL4 associated factor 11)
- DECR2 (2,4-dienoyl-CoA reductase 2)
- DLD (dihydrolipoamide dehydrogenase)
- DMD (dystrophin)
- DOCK6 (dedicator of cytokinesis 6)
- DYNC1LI2 (dynein cytoplasmic 1 light intermediate chain 2)
- ECEL1 (endothelin converting enzyme like 1)
- EID1 (EP300 interacting inhibitor of differentiation 1)
- EIF5B (eukaryotic translation initiation factor 5B)
- ENTPD7 (ectonucleoside triphosphate diphosphohydrolase 7)
- EPS8 (EGFR pathway substrate 8, signaling adaptor)
- EZR (ezrin)
- FOXM1 (forkhead box M1)
- GCLC (glutamate-cysteine ligase catalytic subunit)
- GDF11 (growth differentiation factor 11)
- GRIN1 (glutamate ionotropic receptor NMDA type subunit 1)
- HNRNPA3 (heterogeneous nuclear ribonucleoprotein A3)
- IDS (iduronate 2-sulfatase)
- IER3 (immediate early response 3)
- IER3IP1 (immediate early response 3 interacting protein 1)
- IFI44L (interferon induced protein 44 like)
- IFT81 (intraflagellar transport 81)
- IGF2R (insulin like growth factor 2 receptor)
- IGFALS (insulin like growth factor binding protein acid labile subunit)
- IGSF3 (immunoglobulin superfamily member 3)
- IL16 (interleukin 16)
- IQCC (IQ motif containing C)
- ISG20L2 (interferon stimulated exonuclease gene 20 like 2)
- ITGA10 (integrin subunit alpha 10)
- ITGA2 (integrin subunit alpha 2)
- ITGA2B (integrin subunit alpha 2b)
- ITGA8 (integrin subunit alpha 8)
- ITGB3 (integrin subunit beta 3)
- ITGB4 (integrin subunit beta 4)
- JUN (Jun proto-oncogene, AP-1 transcription factor subunit)
- KAT8 (lysine acetyltransferase 8)
- KAZN (kazrin, periplakin interacting protein)
- KCNQ1 (potassium voltage-gated channel subfamily Q member 1)
- KLHL28 (kelch like family member 28)
- KRT4 (keratin 4)
- LAMA1 (laminin subunit alpha 1)
- LASP1 (LIM and SH3 protein 1)
- LILRB3 (leukocyte immunoglobulin like receptor B3)
- MAPRE3 (microtubule associated protein RP/EB family member 3)
- MFNG (MFNG O-fucosylpeptide 3-beta-N-acetylglucosaminyltransferase)
- MSX1 (msh homeobox 1)
- MTMR7 (myotubularin related protein 7)
- NKAPD1 (NKAP domain containing 1)
- NOS2 (nitric oxide synthase 2)
- NOTCH2 (notch receptor 2)
- NPBWR2 (neuropeptides B and W receptor 2)
- NPEPL1 (aminopeptidase like 1)
- NR0B1 (nuclear receptor subfamily 0 group B member 1)
- NR0B2 (nuclear receptor subfamily 0 group B member 2)
- NR2F6 (nuclear receptor subfamily 2 group F member 6)
- NR3C1 (nuclear receptor subfamily 3 group C member 1)
- NR3C2 (nuclear receptor subfamily 3 group C member 2)
- NR4A3 (nuclear receptor subfamily 4 group A member 3)
- NRG1 (neuregulin 1)
- NRP1 (neuropilin 1)
- NRXN2 (neurexin 2)
- PAH (phenylalanine hydroxylase)
- PEBP1 (phosphatidylethanolamine binding protein 1)
- PHC1 (polyhomeotic homolog 1)
- PIP4K2A (phosphatidylinositol-5-phosphate 4-kinase type 2 alpha)
- PKLR (pyruvate kinase L/R)
- PMP22 (peripheral myelin protein 22)
- PMPCA (peptidase, mitochondrial processing subunit alpha)
- PNLIPRP2 (pancreatic lipase related protein 2 (gene/pseudogene))
- PPIA (peptidylprolyl isomerase A)
- PRAMEF11 (PRAME family member 11)
- PRKCI (protein kinase C iota)
- PRL (prolactin)
- PROS1 (protein S)
- PRPF18 (pre-mRNA processing factor 18)
- PSMB4 (proteasome 20S subunit beta 4)
- PTPN22 (protein tyrosine phosphatase non-receptor type 22)
- RARB (retinoic acid receptor beta)
- REEP4 (receptor accessory protein 4)
- RETREG2 (reticulophagy regulator family member 2)
- RPA1 (replication protein A1)
- RREB1 (ras responsive element binding protein 1)
- RRN3 (RNA polymerase I transcription factor RRN3)
- SASH3 (SAM and SH3 domain containing 3)
- ST3GAL6 (ST3 beta-galactoside alpha-2,3-sialyltransferase 6)
- TADA3 (transcriptional adaptor 3)
- TANK (TRAF family member associated NFKB activator)
- TBC1D1 (TBC1 domain family member 1)
- TCF12 (transcription factor 12)
- TG (thyroglobulin)
- TGFB2 (transforming growth factor beta 2)
- TGM2 (transglutaminase 2)
- TP53AIP1 (tumor protein p53 regulated apoptosis inducing protein 1)
- WASHC3 (WASH complex subunit 3)
- ZBTB24 (zinc finger and BTB domain containing 24)
- ZCCHC24 (zinc finger CCHC-type containing 24)
- ZKSCAN4 (zinc finger with KRAB and SCAN domains 4)
- ZNF493 (zinc finger protein 493)
- ZWILCH (zwilch kinetochore protein)

Down-regulated or lower (207):
AAGAB ABCA5 ABCC3 ABCD2 ACAA1 ACTL8 ADAM22 ADH5 AICDA AK2 AKT3 AMDHD2 ANGPTL2 ANK1 ANKRD10 ANKRD36BP2 ANO2 ANXA5 AOC4P AP3S2 APOM AQP1 AQP4 ARHGAP25 ARHGAP28
ARHGAP35 ARHGAP44 ARID3B ARID5B ARL15 ARL4D ARMCX6 ARRB2 ASMT ATP2B3 ATP8B3 ATXN7L1 BABAM2 BAP1 BCR BHMT BID BLVRA BMP15 BNIP3L BRF2 BUB1 C11orf71 C3 C5
CACNB1 CALM1 CALU CAMK1G CAPNS1 CAPRIN1 CARMIL1 CASP10 CASP3 CCDC59 CCHCR1 CCKAR CCN2 CCND3 CCR2 CCR9 CD28 CD3G CD4 CD6 CDH10 CDK11A CELF2 CENPI CEP135
CEP85 CFLAR CHI3L1 CLN8 COL19A1 COL9A2 COPZ2 CRBN CREB1 CREBBP CSF3R CSH1 CSNK1G1 CSTF2T CTF1 CTRL CYLD CYP27B1 CYP2A7 CYP3A43 DAP DDX3X DDX4 DEPDC1 DEPDC5
DHX34 DMAC2L DNAL4 DR1 EDNRB EED EGFR ELAC1 EML3 ERVMER34-1 EVL FBXL12 FBXO38 FDFT1 FN1 FOXC2 FOXP3 FSTL3 FTCD FUT3 GALNS GET1 GGA2 GINS4 GJB1
GMCL1 GNAL GNAT1 GNAZ GOLGA2 GOLPH3L GTF2E2 GTF3C5 GUCA1A HDC HDGFL3 HEG1 HFE HKDC1 HLA-C HOMER2 HSD17B11 HSF1 HTATSF1 INPP1 ITPR1 JADE2 JMJD6 JPT2 KAT6A
KDM3A KHDC4 KIF14 KIF5C KLF9 KLHL21 KXD1 LAGE3 LIPA LSM14A LYRM1 MAP2K5 MAPKAPK2 MELK MNAT1 NMT1 NNT NOP16 NOSIP NOTCH1 NUS1P3 OPLAH OXA1L PIK3R3 PLSCR3
PPP1R17 PRCP PSMD9 PSPH PTPRF RAD51C RALA RECK REG1CP RFC2 SFN SH3BP5 SLC19A4P SLC52A1 SMNDC1 SORBS3 SPAG7 SQOR STAT3 STAT5B STUB1 TASOR2 TCERG1 TLCD3A TMCO1
TP53BP1 TWF2 WASHC5 XPNPEP2 XPO7 ZNF10 ZNF586
